Organism: Homo sapiens
Source: Enrichr library Diabetes Perturbations GEO 2022
Set type: genes differentially expressed in disease samples or models against controls
Resource: https://appyters.maayanlab.cloud/#/Gene_Expression_T2D_Signatures

Down-regulated or lower (211):
AICDA, ETV5, EREG, RASGRF1, EVA1A, DOK7, LGR6, MMP13, FAM110C, NXPH3, HAVCR2, DUSP5, GPR39, ETV1, IGSF3, PTPN22, CIMAP1C, SGK2, COLEC10, GPRC5A, PRSS56, GGCT, FGF2, SLC1A7, GSTO2,
PIP5K1B, CYTH4, SPRY2, PGF, ADGRG6, GPR149, FOXC2, ARHGAP6, PLAUR, HMGA2, ANKRD66, CRYBA4, KCNK2, PTPRE, KLK10, FOXN1, FAM107B, TNFRSF21, CCND1, MEGF10, DOCK8, FER1L6, DUSP4, GSG1, MAP10,
CACNA1I, WIF1, CCDC88B, SOX9, ESM1, COL10A1, PLEKHB1, TNNI3K, P2RY2, F2RL3, FAT2, MFAP3L, MFSD2A, FOSB, TM4SF4, EML5, FOSL1, AHR, EVI2A, DKK2, BRINP1, SLCO4A1, PLXNA4, ETV4, SIGLEC15,
UBASH3B, BEND7, HHIP, PRKG2, GJB4, PTGS2, KCNJ12, ADAMTS8, TECTA, DUSP2, ST6GAL1, SELE, PLA2G7, IL33, KCNH1, TM4SF1, CD53, ITGB7, ITGB3, HMGA1, KIRREL3, RDH8, A3GALT2, KLK9, NPPC,
MT3, EGR2, DLX3, SLC16A13, ADAM8, RGMB, FGF18, IER3, NPTX1, CDH6, NGEF, BMP2, PRSS22, NDST3, INHBA, ADCY8, SSTR2, DMP1, IL18RAP, ERP27, ACSBG1, SLC16A11, EGR3, KLK8, KRT8,
MMP3, SEMA7A, ITGA2, AREG, CALCRL, TMEM171, NGF, PLA2G4B, UNC13C, KLHL1, SOX2, DUSP9, ERICH3, ELOVL3, UPP1, GUCA1B, GPR35, IL13RA2, TMEM200A, BNC1, CAMK1G, IL11, MUC5AC, HBEGF, IL33R,
PKP1, TTC9, EVI2B, SCML4, SGK1, BCL6B, RGS16, CD300LB, RNF183, ALCAM, FZD9, MT4, SERPINB2, BTC, IL34, KLF5, ITGA6, SLC22A23, SYT6, REM2, MRC1, TMEM179, KRT18, GRHL2, KCNH2,
TSLP, SPRY4, ACOT4, DUSP6, CDH5, LBH, RGS17, MMP10, CLCN1, COL17A1, CHD7, ARHGAP22, HAO1, MTCL1, SLC14A1, PHLDA1, LIF, PIEZO2, HAS1, ACSL6, LANCL3, CCBE1, NCKAP1L, NMNAT2, GFOD1,
KCNN4, CRYBB1, ADCY7, CHST8, LEF1, GCNT4, CCK, EGR1, EFNB2, RAPGEF4, ALDH1A3

Gene list: GSE144061 VFGF6 8Hrs Mm BrownPreadipocytes
Study: GSE144061
